Set: Ferulic acid_A-172
Species: Homo sapiens
Database: Harmonizome dataset Tahoe Therapeutics Tahoe 100M Perturbation Atlas
Description: Ferulic acid perturbation in A-172 cell line (Tahoe Therapeutics)
Set type: drug perturbation
Association: gene-drug perturbation associations by differential expression of gene following drug perturbation
Measurement: gene expression by RNA-seq

Increased expression (100):
PODXL TRIO KCNMA1 ABCA1 DCBLD2 FLNB MYH9 NAV1 SEPTIN9 AKAP12 SERPINE1 NAV2 FLNA NDRG1 FBN1 BHLHE40 THBS2 DST KLF7 COL5A1 LOXL2 TNIP1 AUTS2 SPTBN1 PLEC
ELL2 RUNX1 MSI2 IGFN1 APP SOD2 ZMIZ1 DLG1 OGA ATP13A3 PSD3 ZEB1 CD109 VEGFA AKT3 C1D HUWE1 AHNAK2 NCOR2 HIVEP3 CD44 NFE2L1 BNIP3L NHS SLC39A11
HDAC9 ARHGEF10 SLC22A23 MACF1 FBXL7 FNDC3B FRMD4A PRELID2 MYOF GPC6 HIVEP2 SBF2 YWHAQ LAMC1 WDFY1 GULP1 FNIP1 ERRFI1 SHB AFDN SDK1 GBE1 MICAL2 TMOD1 IQSEC1
RASA3 SLC6A6 ITPR3 DPYSL3 SQSTM1 STK10 ANXA6 MINK1 YEATS2 LENG8 ITGB1 STEAP3 COL18A1 ANKRD36 TRAM2 BACE2 APBB2 PFKP ARRDC3 SIPA1L3 ANO6 MSN ANKRD10 IGF2R PPFIA4

Decreased expression (100):
VIM, TMSB10, GAPDH, SPARC, MT2A, IGFBP3, HSPA5, FN1, RSAD2, MAP1B, IFIT2, SAMD9, S100A10, ZC3HAV1, S100A6, IFITM1, IFIT3, IFITM3, LOX, ABI3BP, SLC38A1, CSTB, NUCKS1, MARCKS, SP100,
MYADM, SUCNR1, IFIH1, FTL, MT1X, ALCAM, IFI16, RIGI, BSG, B2M, POTEF, TAX1BP1, HSP90AA1, S100A11, TPT1, TPM4, RTN4, GNAS, RPLP1, FGF13, MTDH, RPS6, SH3KBP1, LRRC17, RPL28,
PFN1, RPLP2, SMC4, RPL35A, PRSS23, OASL, HLA-C, SEPTIN7, ISG15, EIF2AK2, DIRAS3, PARP14, TIMP2, ADAMTS6, HSPB1, SEC61G, IL7R, ARPC5, IFI6, GNB4, CD81, GNB1, LDHA, CTSD, RPL34,
BMPR2, IFI27, LGALS1, RBM25, YWHAB, RPS6KC1, DEK, ABL2, ASH1L, RPS24, RPS19, ARPC1B, DKK1, VDAC1, PMP22, BPTF, SORBS2, EIF5B, DSTN, S100A9, NUCB2, PCDH7, CCND1, ENO1, SLC38A2
